Gene list: LJP006 A549 24H-mitoxantrone-0.37
Species: Homo sapiens
Database: Enrichr library LINCS L1000 Chem Pert
Set type: genes differentially expressed after treatment with a drug or compound
Resource: https://clue.io/

Up-regulated or higher (112):
- RND3 (Rho family GTPase 3)
- MIR22HG (MIR22 host gene)
- S100A14 (S100 calcium binding protein A14)
- PDLIM4 (PDZ and LIM domain 4)
- WIF1 (Wnt inhibitory factor 1)
- JAG1 (jagged canonical Notch ligand 1)
- CCNG2 (cyclin G2)
- TRIAP1 (TP53 regulated inhibitor of apoptosis 1)
- MT1G (metallothionein 1G)
- KRT8 (keratin 8)
- KRT6A (keratin 6A)
- GOLGA8A (golgin A8 family member A)
- RBM34 (RNA binding motif protein 34)
- KRT17 (keratin 17)
- RSRP1 (arginine and serine rich protein 1)
- COL9A2 (collagen type IX alpha 2 chain)
- SERPINB5 (serpin family B member 5)
- SNAI2 (snail family transcriptional repressor 2)
- DDB2 (damage specific DNA binding protein 2)
- SLC67A1 (solute carrier family 67 member 1)
- HLA-G (major histocompatibility complex, class I, G)
- SPATA20 (spermatogenesis associated 20)
- MDM2 (MDM2 proto-oncogene)
- RPS6KA1 (ribosomal protein S6 kinase A1)
- SLC30A1 (solute carrier family 30 member 1)
- SFN (stratifin)
- MAGEA6 (MAGE family member A6)
- UGDH (UDP-glucose 6-dehydrogenase)
- INPP1 (inositol polyphosphate-1-phosphatase)
- BTG2 (BTG anti-proliferation factor 2)
- BLCAP (BLCAP apoptosis inducing factor)
- MAGEA3 (MAGE family member A3)
- GSTT1 (glutathione S-transferase theta 1)
- SCD (stearoyl-CoA desaturase)
- SLC1A1 (solute carrier family 1 member 1)
- ABHD4 (abhydrolase domain containing 4, N-acyl phospholipase B)
- ETHE1 (ETHE1 persulfide dioxygenase)
- TRIM8 (tripartite motif containing 8)
- KRT18 (keratin 18)
- YBX3 (Y-box binding protein 3)
- MAF (MAF bZIP transcription factor)
- TNFRSF10B (TNF receptor superfamily member 10b)
- GADD45A (growth arrest and DNA damage inducible alpha)
- IER5 (immediate early response 5)
- PLK2 (polo like kinase 2)
- KRT5 (keratin 5)
- ITGA3 (integrin subunit alpha 3)
- FDXR (ferredoxin reductase)
- MVP (major vault protein)
- MAOA (monoamine oxidase A)
- AMPD2 (adenosine monophosphate deaminase 2)
- MXI1 (MAX interactor 1, dimerization protein)
- RPS27L (ribosomal protein S27 like)
- H2BC12 (H2B clustered histone 12)
- FAS (Fas cell surface death receptor)
- PSMB8 (proteasome 20S subunit beta 8)
- ITGAM (integrin subunit alpha M)
- HLA-DMA (major histocompatibility complex, class II, DM alpha)
- F13A1 (coagulation factor XIII A chain)
- EPS8L2 (EPS8 signaling adaptor L2)
- DSP (desmoplakin)
- IFI27 (interferon alpha inducible protein 27)
- DNAJC6 (DnaJ heat shock protein family (Hsp40) member C6)
- SULT1A1 (sulfotransferase family 1A member 1)
- KRT14 (keratin 14)
- ANKRA2 (ankyrin repeat family A member 2)
- MT2A (metallothionein 2A)
- HP (haptoglobin)
- PPP1R3C (protein phosphatase 1 regulatory subunit 3C)
- BAX (BCL2 associated X, apoptosis regulator)
- DDX3Y (DEAD-box helicase 3 Y-linked)
- GOLGA8B (golgin A8 family member B)
- CDK5RAP3 (CDK5 regulatory subunit associated protein 3)
- CDKN1A (cyclin dependent kinase inhibitor 1A)
- H2BC5 (H2B clustered histone 5)
- TRIM22 (tripartite motif containing 22)
- CFB (complement factor B)
- TRIM29 (tripartite motif containing 29)
- SCPEP1 (serine carboxypeptidase 1)
- MT1E (metallothionein 1E)
- ANXA4 (annexin A4)
- GPX1 (glutathione peroxidase 1)
- ABCG1 (ATP binding cassette subfamily G member 1)
- PMAIP1 (phorbol-12-myristate-13-acetate-induced protein 1)
- MME (membrane metalloendopeptidase)
- SESN1 (sestrin 1)
- HLA-DQB1 (major histocompatibility complex, class II, DQ beta 1)
- GAA (alpha glucosidase)
- RALGDS (ral guanine nucleotide dissociation stimulator)
- DUSP14 (dual specificity phosphatase 14)
- YPEL5 (yippee like 5)
- APOB (apolipoprotein B)
- ORAI3 (ORAI calcium release-activated calcium modulator 3)
- RBKS (ribokinase)
- TKTL1 (transketolase like 1)
- PYCARD (PYD and CARD domain containing)
- DUSP6 (dual specificity phosphatase 6)
- CES2 (carboxylesterase 2)
- TP53I3 (tumor protein p53 inducible protein 3)
- HLA-C (major histocompatibility complex, class I, C)
- TIGAR (TP53 induced glycolysis regulatory phosphatase)
- H2AC6 (H2A clustered histone 6)
- HLA-B (major histocompatibility complex, class I, B)
- KLF4 (KLF transcription factor 4)
- RSL1D1 (ribosomal L1 domain containing 1)
- CST3 (cystatin C)
- MT1H (metallothionein 1H)
- ALDH5A1 (aldehyde dehydrogenase 5 family member A1)
- ZMAT3 (zinc finger matrin-type 3)
- JUNB (JunB proto-oncogene, AP-1 transcription factor subunit)
- CCDC90B (coiled-coil domain containing 90B)
- MT1X (metallothionein 1X)

Down-regulated or lower (171):
APOBEC3B ARL6IP1 ASPM ATAD2 AURKA AURKB AUTS2 BIRC5 BRCA1 BUB1 CCNA2 CCNB2 CCNF CD44 CDC20 CDC6 CDC7 CDCA3 CDCA4 CDK1 CDK2 CDKN3 CENPA CENPE CENPF
CENPN CENPU CEP55 CKS1B CKS2 COL1A2 COL3A1 CXCL1 DBF4 DCK DCN DEPDC1 DLGAP5 DSCC1 DTL ECT2 ELOVL2 ETV1 EXO1 EZH2 FABP7 FANCI FBXO5 FEN1 FOXM1
GINS1 GINS2 GINS3 GTSE1 H2AZ1 HADH HAT1 HBB HELLS HJURP HMGB1 HMGB2 HMMR HOPX HOXC6 HSPA8 IGF2BP3 IMPA2 ITM2A KIF11 KIF14 KIF15 KIF18A KIF18B KIF23
KIF4A KNTC1 KPNA2 LAMP5 LAPTM4B LBR LMNB1 LMNB2 LPL LSM3 LUM LYZ MAD2L1 MCM10 MCM2 MCM3 MCM4 MCM5 MCM6 MCM7 MELK MGLL MKI67 MSH6 MTHFD1
MYBL2 NBN NCAPG NCAPG2 NCAPH NDC80 NEIL3 NEK2 NR2F2 NUSAP1 OIP5 PAICS PBK PCLAF PDGFRA PIMREG PLK1 PLK4 POLA2 POLE2 PRC1 PRIM1 PTTG1 RACGAP1 RAD51
RAD51AP1 RAD54B RBM3 RBPMS RFC2 RFC3 RFC4 RFC5 RGS1 RHOBTB3 RRM1 RRM2 SEPHS1 SFRP4 SHCBP1 SKA1 SLC7A11 SMC2 SMC4 SPAG5 SPC25 SPDL1 SPTBN1 STIL STMN1
SUV39H1 TACC1 TACC3 TDP1 TGFBR2 TIPIN TK1 TMEM97 TMPO TOP2A TPX2 TRIP13 TSPAN13 TTK TUBB UBE2C USP1 VRK1 YKT6 ZWILCH ZWINT
